Gene set: CRCGN017_MCF10A.TP53.M_24H:H14
Species: Homo sapiens
Database: Harmonizome dataset Carcinogenome Chemical Perturbation Carcinogenicity Signatures
Description: benzoin 33.49 um perturbation at 24 h in MCF10A.TP53.M (Carcinogenome)
Set type: small molecule perturbation
Association: gene-small molecule perturbation associations by differential expression of gene following small molecule perturbation
Measurement: gene expression by L1000 assay

Increased expression (13):
- SSBP2 (single stranded DNA binding protein 2)
- OXSR1 (oxidative stress responsive kinase 1)
- SPAG4 (sperm associated antigen 4)
- PPOX (protoporphyrinogen oxidase)
- CERK (ceramide kinase)
- NUCB2 (nucleobindin 2)
- ABHD6 (abhydrolase domain containing 6, acylglycerol lipase)
- SNX11 (sorting nexin 11)
- BAMBI (BMP and activin membrane bound inhibitor)
- PLEKHJ1 (pleckstrin homology domain containing J1)
- GSTZ1 (glutathione S-transferase zeta 1)
- EGLN2 (egl-9 family hypoxia inducible factor 2)
- SATB1 (SATB homeobox 1)

Decreased expression (17):
CCDC86, H2BC21, SCYL3, LDHD, PPP2R5E, HMG20B, HOXA5, LAMB1, ALDH7A1, NAMPT, DUS4L, COG5, TRIB3, ANKRD10, TM9SF2, RINT1, BCAP29
